# CRCGN014_HEPG2_24H:M14

Organism: Homo sapiens
Source: Harmonizome dataset Carcinogenome Chemical Perturbation Carcinogenicity Signatures
Set type: small molecule perturbation
Association: gene-small molecule perturbation associations by differential expression of gene following small molecule perturbation
Measurement: gene expression by L1000 assay

vorinostat 10.0 um perturbation at 24 h in HEPG2 (Carcinogenome)

Increased expression (590):
ALDOC, DNM1, FOXO4, TAC4, PLA2G15, PTPN1, ZDHHC6, STX1A, HMG20B, LGMN, ST3GAL5, GNAI2, H2BC21, ABCC5, DFFA, MCOLN1, STXBP1, H2BC12, CCND3, CEBPZ, TBC1D10C, NIT1, STIMATE, CGRRF1, CARMIL1,
BPHL, UBE2L6, ALAS1, ZFP36, TMEM50A, CORO1A, LSR, FCHO1, POLD4, MYLK, MLLT11, TMCO1, CBR1, LRP10, STK10, ABCF3, HMOX1, CAB39, ARFIP2, GET1, ATG2A, TERF2IP, DUSP6, GFOD1, STAT3,
NR1H2, TCEA2, DNAJB2, CNPY4, RPS6KA1, LRPAP1, SIGIRR, GRWD1, PDE6D, PEX11A, SCYL3, HDGFL3, UNC93B1, CNNM4, CASP9, MNAT1, AMDHD2, RTN2, KDM3A, PIK3R4, CDPF1, ANO10, PPP1R13B, SLC25A4, SLC2A6,
TYW2, BNIP3L, INTS3, ID2, SLC25A44, WDR47, USP20, MALT1, ABHD4, MYLIP, TREM2, PBXIP1, FGD6, ARHGAP25, IKZF1, CAP1, ZMIZ1, CCDC71, INPP4B, PRKCD, COG2, CYCS, CSRNP2, TNFSF12, YJU2B,
RBBP5, BBS4, CYP11B2, HINFP, SPI1, FBXL12, TESK1, ARHGEF18, PPARD, CCDC92, CPM, ERI3, INTS5, GSTP1, BACE2, NOTCH1, PIK3R3, INTS8, RSU1, RPS6KB2, MAP7, TUBA4A, TRAPPC6A, GNS, WDR44,
GRN, SETD3, CYTH1, SHARPIN, TBPL1, CLPTM1, SPEG, CYP21A2, APBB1, ATP6V0B, CALM3, CTR9, EGR1, LIAS, MTERF3, ADRB2, H2BC5, DYNC2I1, MVP, TIPARP, DYRK3, CITED2, ENPP4, H1-2, GM2A,
TIGAR, ROGDI, SLC8B1, IP6K1, TLE6, SIN3B, GTF2A2, DHX40, GNA11, SNAP29, SH3BP5, GNB5, SEMA6C, YPEL5, TBC1D31, CLEC16A, ATP6V0D1, ZCCHC14, PAIP2B, GRINA, TIMP2, NCOA3, TNFSF9, IGFBP3, ABCG1,
CD53, RAPGEF4, SLC12A9, H2AC6, DNAJB1, RAB8A, CD9, BORCS6, KLHL26, SHC1, TXNL4B, RAB11FIP1, GPR137B, ACTR6, RND1, SNIP1, H2AC25, CCL3L3, OSGEPL1, NR3C1, EML1, ARHGEF3, SLC35A3, FOXO3, RAB3A,
P4HTM, GET3, ARL3, HAT1, ANKS1A, FURIN, HSD17B14, ZMYM1, ASB6, UEVLD, GPBP1L1, LSP1, BCAS4, RIC8A, CACNA2D2, CXCR4, GNAI1, ARHGAP8, HSPA2, HEXIM1, KHDC4, IQGAP1, LOC127933115, IL10RA, HSPA1A,
RASGRP2, CD81, PXMP4, ZNF646, HS3ST2, ARID5A, SPSB3, ATP1B2, TPMT, AKAP8, ZNF696, TRIM37, PARP6, VAMP4, CPT2, RUSC2, ATP6V1E1, CYB5R5, RASA4, ORMDL2, LOC107986346, RNF13, VPS8, COG7, UBE3C,
KCTD5, RPS6KB1, RNF170, IL17RA, RFNG, GOLGA7, BAMBI, SLC27A3, PLP2, IQCC, RAP1B, H2BC4, AVPI1, CRYZL1, SMIM29, PPP1R16B, ACP5, PLA2G7, DHX29, TFCP2, MAPK8IP2, SDK2, RGS10, NPDC1, POLR2J3,
FRS2, IER5, FAM117A, BMAL1, TNFSF10, TRIM45, PIAS3, SLC46A3, KCTD13, C3AR1, TESK2, RAB21, SCGB1D1, PRUNE1, FPGS, SERPINI1, PI4K2A, BAD, LSM1, MTCH1, DCAF10, PFKFB3, UBE2S, MACF1, KIF5C,
BBC3, TMEM184B, ADAP2, MACO1, OCEL1, MARCHF2, DZANK1, ATP6V1C1, MYO5A, TEX14, GABARAPL2, SETD1A, TAF1, ATP10D, SCPEP1, PLCH2, CYTH4, PITPNM1, STAT1, TTC13, TTLL3, TARS2, PSMD9, RECK, SGMS1,
DOCK4, NDRG1, TMEM127, RAB6B, TBXA2R, IER2, SIGLEC1, ZNF7, USB1, CSNK1E, LDHC, NUP133, OSTM1, GPN3, L2HGDH, RNF19B, IGSF6, SIX1, SEPHS2, DSTN, OSTF1, RPA3, ADGRL1, ZNF212, REL,
RARRES1, DCAF6, CDC37, NUCB2, RPS6KC1, NCALD, PHF1, ATG12, AP2M1, CALHM2, CRK, AARS1, STXBP2, KCTD17, RB1CC1, NPL, RMC1, AKAP8L, GDPD5, FAM131A, MAST3, TCFL5, ADGRE5, TUFT1, ABHD17A,
PPM1D, PLPP6, PRPF4, NECAP2, TNFRSF13B, EBNA1BP2, PRR13, MAGEH1, ELAVL3, CHMP1A, CBX4, KIF16B, JUP, CCL4, WDR19, RASL11B, ASB13, UNC45A, CCDC85B, CRABP2, C1QA, METTL2A, CALCOCO1, PPFIA3, SBDS,
FABP3, MFAP1, GPR162, SLC10A3, GOLGB1, SNPH, PCMT1, NFS1, COL1A1, CDKN2D, CCDC69, GFRA1, MAPK3, EXOC2, CDK9, GCC2, GAL3ST4, NOSIP, AIRIM, UPF2, UNC119, ARAP1, RNF139, MGAT4A, MED13L,
HDHD5, CHMP1B, ISG20L2, LAIR1, NLK, GSDMB, AAGAB, WHR1, ZNF224, ZNF394, RASAL2, RAC2, VASH1, PCYOX1, UBE2W, PAFAH1B2, PAFAH1B3, CYB561, CATSPER2, HLA-E, JARID2, MPPED2, EHBP1L1, FKBPL, PAOX,
ITGA5, MUC3B, SIRPA, NDUFV1, MARK4, UBXN2B, IFT46, GLT8D2, FRMD4B, ADGRD2, GTF2F1, SNAPC2, GCDH, NME7, MUTYH, TEX2, GNB2, MSH5, FTO, PTPRC, CHMP5, GSTT2B, LMBR1L, BIN3, CXCL2,
GPSM3, HDHD3, SLC25A14, CRTC3, EPN2, COTL1, TRAM1, TWF2, TM6SF1, TPM2, RYBP, CLDN3, TUBD1, DOK7, BBS10, CDC50B, EML2, LRCH4, PRR14, MAP2K2, GMCL1, TRAPPC14, MXI1, RGPD1, ZW10,
ATP1B1, CSF1R, PIM2, SPATA7, RAB29, SYT1, MTMR14, HIBCH, H1-10, SALL2, KLF7, TAF12, PRKAG2, CAV2, HPSE, SLC39A6, TPST2, CCDC25, HAO2, OSR2, CPB1, PFKM, ARVCF, TSPYL2, CRYM,
RIOK3, STX5, TRIM52, AAMDC, PLEK, IRF9, TSPYL5, PCSK5, SMARCD3, ZNF277, LIG4, RIDA, CLTC, ARHGAP4, KIAA0930, KAT6B, C1QB, ATP6V0C, SERTAD3, SOX15, ZNF260, ZBED8, TUBG2, MS4A4A, TEFM,
LIN37, ADGRE2, SLC25A12, ZNF395, NMU, SH2B1, TRIM62, MAP3K3, FBXO3, H2BC9, PRKAR2B, RTL8C, DIXDC1, TSNAX, SPTLC2, PLCB3, RNF167, ROBO3, FIG4, NPC1, DACH1, HESX1, EIF2B3, CDIPT, WDR37,
RASA4B, CCL14, FBXW7, RAB11FIP5, ZNG1A, HDAC3, MATK, PGGHG, MYO1F, ABHD6, PLPPR2, TBC1D15, PTK2, ARL4C, FGF9

Decreased expression (608):
SLC5A6, HMGA2, PLOD3, ETFB, KEAP1, TCERG1, PGM1, SLC35F2, PSMG1, RPIA, RRAGA, TLCD3A, CCDC86, CNDP2, ADI1, FOSL1, TRIB3, TIMM9, PCCB, STAP2, ST6GALNAC2, PLEKHJ1, CD320, RPS4Y1, PCBD1,
UBE2C, DSG2, CCNA2, SUV39H1, PPP2R3C, SPAG7, ITGB5, CDK4, CRYZ, NUP85, GALE, GLOD4, TNFRSF21, SPAG4, FBXO7, TATDN2, NNT, PLK1, NFKBIA, LOC124907782, DCTD, LRRC41, HEATR1, TCTN1, MRPS16,
POLE2, ENOPH1, CDK1, ECH1, SOAT2, ASGR2, TSPAN4, STAMBP, MAPK13, SACM1L, SLC25A13, B4GAT1, CRELD2, ANXA7, PHF2, CHEK1, TMEM97, RAP1GAP, DCK, CDKN1B, SENP6, NT5DC2, ATF5, LSM6, FOXM1,
IFRD2, BDH1, PSMB10, MELK, MRPL12, SQOR, CPNE2, ERBB3, ASPSCR1, PAICS, MRPS2, APOA2, AMBP, FAIM, PUF60, HMGCS1, VGLL4, AURKB, NUP88, MICALL1, POLR2I, AHSG, SUMO4, PPARG, FHL2,
ICAM3, TPM1, KLHL21, ZFY, POLR3D, PYCR1, IGFBP1, PMF1-BGLAP, FXN, KIF11, CNPY3, ITIH2, F5, ACOT2, LRRC61, HJURP, MYBL2, TSPAN6, ORM2, TMEM43, TNIP1, GTPBP6, SSUH2, ZBED1, IDE,
TTLL12, DDX3Y, SHMT2, SRMS, SCCPDH, GTSE1, ACOD1, RBFA, PSAT1, EVPL, MYO19, MRPS7, CDC25A, MAPK1IP1L, PROSER1, GNAS, HEBP1, BNIP3, CD99, SPIN2B, SPTAN1, ZIM2, LPGAT1, FIS1, SERPINC1,
NCK2, GAS2, USP22, SREK1, SKA1, DPP3, CDK5R1, SCRN1, CASC3, APOB, PMM2, SERPIND1, LANCL2, NLE1, ZNF274, RIOX2, RFC3, PPRC1, RGS2, MBNL3, IPO5, MATN3, USP9Y, COL9A3, FGFR4,
ABL1, CA9, UBE2E1, PLK4, SLC35B1, ANP32B, XRCC3, GFPT1, APOH, APOA1, MAD2L1, SERPINA10, KRT13, RBM15B, CMPK1, DECR1, HSPD1, MTMR2, NUBP2, MAPK6, RBX1, ALDH5A1, MZT2B, A1CF, TSHR,
ASGR1, HADH, CDT1, EIF2B4, IVL, TIMCC, RRP12, C5, UBE2E3, IBTK, S100A9, CTSE, CCNB2, AVEN, LAMC1, CAPN15, HACD1, HPD, GBE1, BAZ1A, CPB2, SYPL1, NCAPH, LYRM1, MZT2A,
ALDH18A1, SLC7A1, TEAD4, TMEM109, CLN6, AXIN1, ALCAM, MRPL19, ERAL1, TTF2, ACAA1, CTNNA3, SHCBP1, PFAS, THOC1, PARVB, HSD17B2, TPGS2, ZMYND11, SELL, OGFOD3, KIF15, CTDNEP1, IL4R, PGAM4,
PCYT2, TJP2, NOP14, MANEA, TF, IGF2BP2, APOC3, CASP7, CHPT1, ACOX1, ITFG1, MGST2, RPH3AL, ANKRD10, MAT1A, PCK2, LOC100652777, HLA-DOB, ATP5MF, TMED1, PFKL, NR2F6, LETM1, POLA2, PROS1,
SEC23A, SEC13, NSMAF, CDK2AP1, PSMD10, ZNF324B, GNPDA1, WEE1, DEPDC1, RBM14-RBM4, RPS5, PDIA5, DCPS, MPDU1, COL18A1, MIA, P4HA2, PPP1R8, BIRC5, MRPL58, MAP3K4, CRTAP, CCDC59, RCC1L, SERPINA7,
PTPN3, PPP2R3B, CHAF1A, TOR1A, YTHDF1, EXOSC8, UFL1, GJD2, RABL6, GAR1, PSMC1, BMX, SLC25A10, BGLAP, NUP54, MCM5, HDDC2, ANGPTL8, TRPV4, BIRC2, RAB11FIP2, TIMM8B, OTUD4, TFDP1, AHSA1,
FBXO5, ZNF282, ITPRID2, FAM216A, WSB2, PEBP1, UFC1, ACSS3, PHF11, TTR, TSKU, TBCB, CCKBR, NSD2, TFF2, MORC4, NENF, CHAF1B, GPER1, MBL2, FBF1, HTR1F, POLE, PSMA3, NPC1L1,
UTP20, PIH1D1, CNNM1, NEK3, ANKRD44, TRMT11, TMED5, RXRG, NDUFB2, PPIE, ALDH3A1, EIF1AY, MTR, ENOSF1, CDH19, ACYP2, ANK3, TTLL4, TLR4, IHH, APOBEC3A_B, HLF, RFX7, MTG1, CDC50A,
CTSL, DUS1L, CAPNS1, RCN1, ACY1, B4GALT6, ORM1, ONECUT2, MGMT, KDM5D, TTK, AP4M1, MEX3C, MRPL24, HDAC2, CSAG2, HMGB1, ASB9, LPAR3, PLP1, CYP1A1, PHF10, CHD1L, TET3, GABPB1,
TXNDC5, USP11, KIAA1549L, SH3TC2, SOX5, POLK, FANCC, DHRS7, S100A13, TP53I3, NUS1, TTC19, PSMB6, ERBB2, DEAF1, SLC2A2, SMYD5, DUOX2, AGA, PIP4K2B, S100A12, ATP7B, NCSTN, HNRNPD, ARL6IP4,
SLC2A1, TM9SF3, ATIC, MORC3, VRK2, IRS4, SGCG, ABCG5, MIMS2, IL22RA1, PRPSAP1, NFE2L2, PDE10A, HTR5A, ITGAE, MATN4, CSF2RB, ACADVL, SETMAR, ALG5, GCN1, XPOT, NANOS3, PHF14, SERPINF2,
RBP4, GABRA6, F9, MTNR1A, REEP5, PLA1A, TFPI, C1QBP, MNMIP1, URB2, CER1, PARPBP, AGMAT, DLGAP5, SPINK5, TRIP13, MBIP, TNFRSF17, COMT, MRPL23, SMN2, TMEM33, PPP4R1, KIF4A, PLEK2,
IFNGR2, HNRNPA3, HMGCR, GTPBP8, ARR3, SLURP1, PXMP2, FSHR, PARP4, PNLIPRP2, CTPS2, TYMS, NFKB1, NEIL3, SEPTIN8, QTRT2, UGGT1, CERS1, ELAC2, IARS1, FASN, KDM4D, SERPINA4, QPRT, DCBLD2,
RELN, CCDC90B, CA5A, GTF2IRD1, BARX2, SERPINA1, SMPD2, PRSS58, MTSS2, KCNK12, KRCC1, YOD1, MXRA8, GCHFR, GSTO1, GLRA2, LMNB1, KLHL11, SGSH, LRP12, MAGEA10, CKAP4, C8A, CCR8, CX3CL1,
EPS8L3, GRB10, SMAGP, SLC30A10, SIX6, SYNGR4, ADRB1, CHURC1-FNTB, RWDD2B, ANKRD34C, ADSS2, ATP5MC1, FOXA2, HTR2C, CYP1A2, ITIH3, LGR5, SMARCA4, TIMELESS, PCDHB3, PAPPA, ANAPC1, SRSF4, NETO2, MAPKAPK5,
BLOC1S1, DCAF17, CARS2, NIPAL2, BYSL, PPIF, MATN1, FAM174C, MADCAM1, CYP2C9, INHBE, COX7A2, ANXA5, NUP153, TM4SF5, QTRT1, CNPY2, DAZAP1, CDC73, POU3F1, ITM2A, CHPF, DYNLL1, LAP3, DIMT1,
DUSP13A, IL1RN, MYBBP1A, KANK1, MOK, STK39, MLH1, ATP9B, FAM193A, PGLYRP4, ERO1A, SPATA20, PSMD8, SPC25, MTHFD2, GPR63, CYTL1, VIL1, FCN1, LRIG1, MBNL1, DUT, CD1E, SLC7A5, AIMP1,
EYA3, NLGN4Y, WASHC4, FDFT1, GPHN, NPPB, CYP7B1, GSTM3
